Organism: Homo sapiens
Source: Enrichr library RummaGEO DrugPerturbations 2025
Set type: genes differentially expressed after treatment with a drug or compound
Resource: https://rummageo.com/

Up-regulated or higher (138):
NR3C2, FPGT, SGMS2, ACTR2, PROC, NUPR2, NHS, ARMCX1, TUSC3, NOVA1, FGF13, DDAH1, TRAK2, MBNL1, IL6ST, PCDHGB4, RGPD2, GLRB, NBPF3, FAM3C, UHMK1, GSTA1, RNPC3, GOLGB1, TMSB15B,
TCN1, UGT1A5, ABCA1, C4orf17, SREK1IP1, ITGA2, FER1L6, PUDP, UGT2B15, SPON1, PPP3CA, ZNF334, REG4, SYNC, TLR4, SVIL, ELOVL4, DNER, KLRK1, MYO3A, RASAL2, MAT2B, COL4A4, ARHGAP29, SREK1,
NIPAL1, POLK, SHOC2, IFNA1, SCAMP1, KCNJ15, COL4A3, EFL1, CAV2, BBS12, KLF9, CP, SLC4A4, LNX1, CTSE, TNFRSF21, KLK6, CCDC122, CYP24A1, MAN1A2, NBPF1, JCAD, EDIL3, GSKIP, PDZD8,
CERT1, CNNM1, CFAP300, MUC5B, MOB1A, APBB1, OXTR, PPP1R3C, GJA3, ITGB8, LHX9, TNFRSF9, TMEM87B, BTBD7, KBTBD12, ZNF229, LRAT, KPNA3, LACC1, WSCD1, MAGED4B, UEVLD, ALDOB, MMP7, CNTN3,
SEC14L1, HYCC2, MUC12, LONRF2, MICU3, CARNMT1, NCOA4, SLC6A19, SLTM, SOX21, CHST2, ADAM9, C8orf48, MAGED4, CAV1, NEK7, ANXA5, CD70, USP17L7, FGFR2, SYPL1, CHMP2B, STOX2, SLC35F3, RAB6D,
MOSMO, REEP3, SYT12, ANO5, PCDH7, SYT9, TNPO1, FST, ARHGEF28, FCHO2, TRIP12, ZSCAN23, ZNF304

Down-regulated or lower (46):
ASGR2, SNTA1, SHMT2, NXPH3, PITX2, FBXL6, RALY, CACNB1, SLC52A2, EIF4EBP1, LSM14B, ADORA2A, ZNF219, SFSWAP, MX2, FOXN1, KRT39, CST4, CST2, FGF8, GTF2IRD1, TSPEAR, SYNGR1, CRIPTO, LNX1,
RBBP8NL, GZMB, CCR1, PAFAH1B3, ADAMTS10, HOXB4, SERPINH1, HNRNPA1L3, APOF, TMEM255B, DACH1, HCRT, NFE2, PTPRCAP, UBE2S, AXIN2, LRRC2, RPRM, NR4A1, GET4, SMOC2

Set: GSE143782 6 V 8 CALCITRIOL HUMAN
Study: GSE143782
